GSE193541 0 V 3 NIFURTIMOX HUMAN
Homo sapiens, Enrichr library RummaGEO DrugPerturbations 2025

Study: GSE193541
Set type: genes differentially expressed after treatment with a drug or compound
Resource: https://rummageo.com/

Up-regulated or higher (449):
ABCC2, ABCC5, ABCG2, ABHD2, ABLIM1, ACOX2, ADAR, ADGRG2, ADNP, AEBP1, AGFG2, AGO2, AHR, AKAP12, AKR1A1, ALG12, ALS2, AMOTL1, ANKRD11, ANKRD13B, ANKRD17, ANKRD33B, APOE, AQP3, ARHGAP26,
ARHGAP27, ARHGAP32, ARHGAP39, ARID1A, ARID3A, ARIH2, ARL4C, ARRB1, ARRDC2, ASB4, ASB6, ASTN2, ATF6B, ATIC, ATP2B1, ATP6V0A1, ATXN1, B3GNT3, BAMBI, BCAS1, BCAS3, BICDL1, BIRC6, BLTP2, BPTF,
BSN, C2CD3, C6orf47, CA7, CACNA1S, CACNG6, CAPN2, CAVIN2, CBX6, CCDC86, CCDC93, CCNJL, CD44, CDAN1, CDC42BPA, CDIP1, CDK12, CDK13, CDS2, CEACAM6, CERS6, CES1, CGN, CHD8, CHGB,
CIAO1, CLCN5, CLIP1, CLU, CNNM1, CNTN3, CNTNAP3, CNTNAP3B, COPS7A, CP, CRYBG3, CST2, CTC1, CTSC, CTSL, CYB5B, CYP4F11, CYP4F3, DEFB1, DELE1, DENND3, DENND4A, DERPC, DFFA, DHX34,
DIAPH1, DIP2B, DNMBP, DPAGT1, DSPP, DUSP6, EARS2, EDC3, EHBP1L1, EHD1, EHD4, EHF, EIF3D, EIF4G3, ELF3, EMC1, EML2, EML4, ENTPD6, ENTR1, ERLIN2, ERMP1, ETV4, EVA1C, EZR,
F2RL1, F2RL2, FAIM2, FAM120A, FAT1, FBXL14, FGA, FGB, FHIP1B, FIBIN, FMNL2, FOSL1, FRMD8, FTSJ3, FYCO1, GEMIN7, GGCX, GIGYF2, GKN1, GMPPA, GNPTAB, GOLGA3, GOLT1A, GON4L, GOSR1,
GPAT3, GPAT4, GPCPD1, GPNMB, GPRIN2, GPX2, GRHL3, GRWD1, HARS1, HAX1, HEATR1, HEATR5B, HELZ, HERC1, HHIPL2, HIF1AN, HILPDA, HIPK2, HIRA, HKDC1, HMCN1, HMGA2, HSFX4, HUWE1, HYOU1,
IGF2, IGFBP6, INA, INHBB, INO80, INTS4, IQCE, IQGAP2, IRF2BPL, ISG20L2, ITGA2, ITGA6, KCNF1, KCNK5, KCNN4, KIAA1671, KIF21A, KLF13, KLHL12, KMT2A, KMT2D, KMT2E, KRI1, KRT10, KRT15,
LAMA4, LAMB1, LAMC1, LGALS4, LIMD1, LMO7, LMTK2, LOC102724560, LONRF2, LRBA, LRCH3, LRIG3, LRP10, LRP6, LZTS3, MACF1, MADD, MALL, MAML3, MAN2C1, MANSC1, MAOA, MAP2K3, MAP3K14, MAP3K9,
MARF1, MARS1, MAX, MBD4, MCM3AP, MDN1, MEAK7, MECP2, MEPCE, MGAT5, MIURF, MKNK2, MLEC, MLPH, MMP12, MMP7, MOGS, MPG, MRM3, MTHFR, MYADM, MYCBP2, MYEOV, MYH6, MYOF,
NAT10, NBPF1, NCEH1, NDE1, NEURL4, NF1, NFRKB, NHERF2, NIN, NOC4L, NOL6, NOLC1, NOMO1, NPAS2, NSD1, NSUN4, NTN4, NTPCR, NTSR1, NUP62CL, NXF1, OAS1, OGT, OPA3, OTUB2,
PARP6, PDCD11, PDCD2L, PDE10A, PDE8A, PDIA4, PDPK1, PGPEP1, PHF8, PHKA2, PHRF1, PIK3C2B, PKD1, PLEKHB2, PLEKHG2, PLXNA2, PM20D1, POLR1A, POLR3A, POLR3C, POLR3E, PPFIBP1, PPM1F, PPP1R10, PPP2R5B,
PREB, PRG2, PRKDC, PRMT2IP, PRMT5, PRR23A, PRRC2C, PSMC4, PTN, PTPRJ, PTPRM, PTX3, PYCR2, PYGB, RAB37, RASA3, RASAL2, RBM15, RDH10, RFX2, RFX7, RGPD1, RHBDD1, RHOBTB1, RIPK1,
RNF213, RPAP1, RRP12, RRS1, RSAD1, RTL6, RUBCN, RUNDC1, S100P, SAMD4B, SCFD2, SCLY, SDK2, SEC13, SEC16A, SEC24C, SEC61A1, SEL1L3, SERINC5, SERTAD1, SGCD, SH2D4A, SH3PXD2A, SLC12A2, SLC20A2,
SLC25A22, SLC38A1, SLC45A4, SLC4A11, SLC51B, SLC5A3, SLC5A6, SLC6A9, SLITRK6, SLX4, SNRNP200, SOX13, SPRED2, SPRYD3, SQSTM1, SRPRA, SRRM2, SRXN1, SSR2, ST3GAL1, STK4, STRIP1, SUPT7L, SUSD2, SYNRG,
SYP, SYVN1, TAF1C, TANGO6, TBL1X, TBXAS1, TCN1, TEP1, TFCP2, TFIP11, TGFBR3, TGOLN2, THADA, THBS1, THSD4, TLCD1, TMEM127, TMEM131, TMEM164, TMX2, TNFAIP2, TNFRSF10A, TNN, TNPO2, TNRC18,
TOR1B, TPCN1, TRIM25, TRIM26, TRIM35, TRIM44, TRIM6-TRIM34, TRNP1, TTC17, TTC39C, TTI1, TTLL4, TWNK, TXLNA, UBE2O, UBE2Z, UBN1, UBR4, UGGT1, UNC13A, UNC13B, UNC5D, UQCC1, URB1, USP32,
USP34, USP36, UTRN, UVSSA, VPS13B, VPS25, VPS52, WARS1, WBP2, WDR4, WSB2, XG, XKRX, YARS1, YTHDF2, ZBTB40, ZC3H7A, ZDHHC4, ZDHHC7, ZFHX3, ZKSCAN1, ZNF37A, ZNF621, ZNF687

Down-regulated or lower (459):
ABRACL, ACAA2, ACKR3, ADAMTS10, ADD2, ADGRB2, ADGRG1, AFAP1L2, AGMO, AK3, AKAP7, AKR1C1, ALDH1A1, AMACR, ANTXR1, ANXA4, ARL3, ARL6IP1, ARL6IP6, ARPC5, ATP10B, ATP5PF, ATXN10, AURKB, B2M,
B4GALNT4, BAAT, BASP1, BCL2L11, BEX3, BIRC5, BMAL2, BMPR2, BRIP1, BUB1B, C12orf71, C12orf75, C14orf132, C1R, C1S, C5orf15, CACNG4, CACYBP, CADM1, CADM4, CALD1, CALM1, CASP1, CAV1, CAV2,
CCDC80, CCNA2, CD24, CD59, CDC42EP3, CDCA3, CDH2, CDH4, CDKN1B, CDKN3, CENPA, CENPH, CENPQ, CFB, CIRSR, CLDN2, CLRN3, CLVS2, CNN3, CNOT6L, CNTLN, COL12A1, COL1A1, COL4A1, COL4A2,
COL4A3, COL4A4, COL4A5, COL5A1, COL6A1, COL6A2, COPS9, CORO2B, CPA2, CROT, CSRP1, CSRP2, CTNNBIP1, CTXN1, CUX2, CXXC5, CYP26B1, DACT1, DCBLD1, DCDC1, DENND2B, DERA, DHFR, DIO2, DKK3,
DLC1, DNAJB4, DNAJB6, DNAJC22, DOCK2, DOCK4, DOK1, DPYSL3, DPYSL5, DSTN, DTL, DUT, DYNLT2B, EIF4E3, ENO3, ENY2, EPB41L2, EPHB2, ERH, ETS2, EXOSC9, EYA2, FABP5, FAM162A, FBN2,
FBXO4, FKBP7, FMN1, FMNL3, FN3KRP, FSTL1, FSTL4, FUNDC2, FZD2, GABARAPL2, GABRA5, GABRE, GALK1, GALNT1, GALNT14, GALNTL6, GCSH, GET1, GJD3, GLO1, GLP2R, GLRX, GMNN, GNG10, GNG12,
GNG4, GPR161, GRB7, GSDMD, GSDME, GSTO1, GTF2A2, GTF2H5, H2AC6, H2AZ2, H3-3B, HAVCR1, HELLS, HES4, HINT1, HLX, HMGB1, HMGB2, HMGN1, HMGN2, HOOK3, HPGD, HPRT1, HSBP1, HSD3B1,
HYCC1, IAH1, IGF1, IGFBP3, IGFBP7, IL15, IL1B, IL32, IL4R, INO80C, INSIG1, ITGA1, ITGA11, ITGAV, ITGB6, ITGBL1, ITM2B, IVNS1ABP, JPT1, JPT2, KCNJ15, KCNJ16, KCNMA1, KDM1A, KIAA1549L,
KIF20B, KSR2, LACTB, LACTB2, LAMB3, LANCL2, LAPTM4A, LDLRAD4, LEPROT, LGALS3BP, LPCAT1, LRP11, LSM3, LSM8, LTBP3, LTBP4, LXN, MACROH2A2, MAD2L1, MAF, MALSU1, MAP7, MAPK9, MATN2, MBOAT2,
MCM6, MDFIC, MDGA1, MED4, MEMO1, METTL9, MGST1, MGST3, MIS18A, MLLT11, MOB1A, MOB3B, MRC2, MSI2, MSN, MT2A, MTARC2, MTFR2, MUC3B, MXD4, MZT1, NCF2, NDFIP1, NDUFAF5, NDUFB1,
NDUFB5, NDUFB6, NIPAL4, NKX3-1, NMT2, NPNT, NREP, NTRK3, NUBPL, NUSAP1, OAZ2, OCIAD2, OPN3, OR10A6, OTULINL, P4HA3, PALLD, PALM2AKAP2, PALS2, PARD6B, PBK, PCDHA4, PCLAF, PCSK1N, PCSK5,
PDE1C, PDGFB, PDGFD, PDLIM7, PDZK1, PGM2L1, PGRMC1, PGRMC2, PI4K2B, PIEZO2, PIGC, PIGU, PIGX, PIK3AP1, PIR, PLCB2, PLCB4, PLCG1, PMEPA1, PODXL, POLE2, PPA1, PRCP, PRDX4, PREX1,
PRR11, PRRG4, PRSS23, PSMD6, PTGFRN, PTMA, PYGL, R3HDML, RAB13, RAB2A, RAD51AP1, RANBP1, RAP2C, RARB, RASGRP1, RBIS, RBM3, REEP3, REEP5, RFC3, RFC4, RHBDL3, RHOBTB2, RNF141, RPA3,
RPL17-C18orf32, RPL21, RPL23, RPS25, RPS27L, RPS3A, RRAS2, RRM2, RSL24D1, RSPO3, RTRAF, RUMY2, S100A10, SAMD11, SANBR, SCARB2, SCCPDH, SCN9A, SEC11A, SELE, SELENOT, SEM1, SEPTIN6, SERPINE2, SFT2D2,
SGMS1, SKA2, SLC22A3, SLC25A46, SLC27A2, SLC2A12, SLC44A3, SLC6A8, SLCO2B1, SMARCD3, SMARCE1, SMC4, SMIM14, SMIM29, SMYD2, SNRPG, SNX3, SOD2, SOX4, SPA17, SPARC, SPC25, SPECC1, SPOCK1, SPTSSA,
SRRM3, SS18L2, SSBP2, ST6GALNAC3, STARD3NL, STBD1, STK17B, STK33, STMN1, STMP1, STOM, STX2, SUB1, SUCLG2, SULF2, SULT1B1, SUMO2, SVOP, SYT13, TAGLN, TBX18, TCEAL1, TCEAL6, TCTN1, TFEB,
TGFBI, TGFBR1, TLCD4, TM4SF20, TM4SF4, TMA7, TMEM106B, TMEM107, TMEM14A, TMEM14B, TMEM14C, TMEM160, TMEM47, TMEM52B, TMEM64, TMEM65, TMEM98, TMPRSS7, TMSB4X, TNFAIP8, TP53I3, TP53RK, TPGS2, TPM1, TPM2,
TPT1, TRAM1, TRIM59, TRPM6, TSPAN2, TSPAN3, TSPAN6, TUBA1A, TUBA4A, TWSG1, TXN2, TYMS, UBE2A, UBE2Q2, UBL3, UBR7, UCHL1, UEVLD, UGT1A6, UGT1A9, UNC5CL, UQCRQ, VAMP3, VBP1, VDAC1,
VMA21, VPS29, WEE1, WIPF1, YEATS4, YWHAQ, ZCRB1, ZFYVE21, ZNF704
